Organism: Homo sapiens
Source: Enrichr library LINCS L1000 Chem Pert
Set type: genes differentially expressed after treatment with a drug or compound
Resource: https://clue.io/

Up-regulated or higher (144):
- ABCA5 (ATP binding cassette subfamily A member 5)
- ADA2 (adenosine deaminase 2)
- NUDT9 (nudix hydrolase 9)
- INSIG1 (insulin induced gene 1)
- XIST (X inactive specific transcript)
- BBLN (bublin coiled coil protein)
- AQP3 (aquaporin 3 (Gill blood group))
- SAP18 (Sin3A associated protein 18)
- ANKRD10 (ankyrin repeat domain 10)
- DNAJB1 (DnaJ heat shock protein family (Hsp40) member B1)
- SRD5A1 (steroid 5 alpha-reductase 1)
- STAR (steroidogenic acute regulatory protein)
- GAGE3
- SH2D1A (SH2 domain containing 1A)
- GPX3 (glutathione peroxidase 3)
- H2BC21 (H2B clustered histone 21)
- CALCA (calcitonin related polypeptide alpha)
- ST13 (ST13 Hsp70 interacting protein)
- RRAGD (Ras related GTP binding D)
- FOS (Fos proto-oncogene, AP-1 transcription factor subunit)
- NPC1 (NPC intracellular cholesterol transporter 1)
- SEH1L (SEH1 like nucleoporin)
- GATA2 (GATA binding protein 2)
- GCH1 (GTP cyclohydrolase 1)
- WSB1 (WD repeat and SOCS box containing 1)
- CTAG2 (cancer/testis antigen 2)
- RIOK3 (RIO kinase 3)
- ME1 (malic enzyme 1)
- HMGCR (3-hydroxy-3-methylglutaryl-CoA reductase)
- H2BC12 (H2B clustered histone 12)
- NLRP2 (NLR family pyrin domain containing 2)
- HLA-DQB1 (major histocompatibility complex, class II, DQ beta 1)
- KLHL21 (kelch like family member 21)
- RGS16 (regulator of G protein signaling 16)
- SPINT2 (serine peptidase inhibitor, Kunitz type 2)
- IER2 (immediate early response 2)
- ID2 (inhibitor of DNA binding 2)
- HAL (histidine ammonia-lyase)
- ARC (activity regulated cytoskeleton associated protein)
- KDM3A (lysine demethylase 3A)
- OXSR1 (oxidative stress responsive kinase 1)
- FMOD (fibromodulin)
- HSPA6 (heat shock protein family A (Hsp70) member 6)
- CYP1B1 (cytochrome P450 family 1 subfamily B member 1)
- NCF2 (neutrophil cytosolic factor 2)
- AEBP1 (AE binding protein 1)
- DEFB1 (defensin beta 1)
- PHKA1 (phosphorylase kinase regulatory subunit alpha 1)
- NR4A2 (nuclear receptor subfamily 4 group A member 2)
- LITAF (lipopolysaccharide induced TNF factor)
- RAMP1 (receptor activity modifying protein 1)
- ITM2A (integral membrane protein 2A)
- SORD (sorbitol dehydrogenase)
- ANXA4 (annexin A4)
- FOSB (FosB proto-oncogene, AP-1 transcription factor subunit)
- MAGEA12 (MAGE family member A12)
- POLG2 (DNA polymerase gamma 2, accessory subunit)
- ANO1 (anoctamin 1)
- NR4A3 (nuclear receptor subfamily 4 group A member 3)
- KLHL3 (kelch like family member 3)
- GADD45B (growth arrest and DNA damage inducible beta)
- ATP6V1G1 (ATPase H+ transporting V1 subunit G1)
- NR4A1 (nuclear receptor subfamily 4 group A member 1)
- JUNB (JunB proto-oncogene, AP-1 transcription factor subunit)
- EPCAM (epithelial cell adhesion molecule)
- HSPD1 (heat shock protein family D (Hsp60) member 1)
- COMP (cartilage oligomeric matrix protein)
- H3-3B (H3.3 histone B)
- PPP1R15A (protein phosphatase 1 regulatory subunit 15A)
- EGR2 (early growth response 2)
- KLK10 (kallikrein related peptidase 10)
- EGR1 (early growth response 1)
- JMJD6 (jumonji domain containing 6, arginine demethylase and lysine hydroxylase)
- VNN1 (vanin 1)
- IFI30 (IFI30 lysosomal thiol reductase)
- COL11A1 (collagen type XI alpha 1 chain)
- DHCR7 (7-dehydrocholesterol reductase)
- CKB (creatine kinase B)
- RNASET2 (ribonuclease T2)
- RNMT (RNA guanine-7 methyltransferase)
- KLF4 (KLF transcription factor 4)
- NEAT1 (nuclear paraspeckle assembly transcript 1)
- SQSTM1 (sequestosome 1)
- CYBB (cytochrome b-245 beta chain)
- ZNF331 (zinc finger protein 331)
- PEG3 (paternally expressed 3)
- DDIT3 (DNA damage inducible transcript 3)
- LY75 (lymphocyte antigen 75)
- TSPAN8 (tetraspanin 8)
- SCG5 (secretogranin V)
- IDI1 (isopentenyl-diphosphate delta isomerase 1)
- TUFT1 (tuftelin 1)
- CDH1 (cadherin 1)
- DUSP2 (dual specificity phosphatase 2)
- IL2RG (interleukin 2 receptor subunit gamma)
- FZD5 (frizzled class receptor 5)
- MAGEA6 (MAGE family member A6)
- TFRC (transferrin receptor)
- SPINK2 (serine peptidase inhibitor Kazal type 2)
- HSPH1 (heat shock protein family H (Hsp110) member 1)
- HLA-DQA1 (major histocompatibility complex, class II, DQ alpha 1)
- XCL1 (X-C motif chemokine ligand 1)
- IFRD1 (interferon related developmental regulator 1)
- DHRS2 (dehydrogenase/reductase 2)
- IER5 (immediate early response 5)
- DRC9 (dynein regulatory complex subunit 9)
- GEM (GTP binding protein overexpressed in skeletal muscle)
- DNAJC2 (DnaJ heat shock protein family (Hsp40) member C2)
- RUBCNL (rubicon like autophagy enhancer)
- IGKC (immunoglobulin kappa constant)
- FTH1 (ferritin heavy chain 1)
- COL9A3 (collagen type IX alpha 3 chain)
- CD55 (CD55 molecule (Cromer blood group))
- CLGN (calmegin)
- NEFL (neurofilament light chain)
- UCP2 (uncoupling protein 2)
- CLDN10 (claudin 10)
- CTSA (cathepsin A)
- SQLE (squalene epoxidase)
- IL1R2 (interleukin 1 receptor type 2)
- RGS2 (regulator of G protein signaling 2)
- DNAJB2 (DnaJ heat shock protein family (Hsp40) member B2)
- RAB29 (RAB29, member RAS oncogene family)
- MAN2B1 (mannosidase alpha class 2B member 1)
- HMGCS1 (3-hydroxy-3-methylglutaryl-CoA synthase 1)
- PTPN2 (protein tyrosine phosphatase non-receptor type 2)
- SFRP4 (secreted frizzled related protein 4)
- MAGEA3 (MAGE family member A3)
- KRT17 (keratin 17)
- CSTB (cystatin B)
- LBH (LBH regulator of Wnt signaling pathway)
- UAP1L1 (UDP-N-acetylglucosamine pyrophosphorylase 1 like 1)
- PLCB4 (phospholipase C beta 4)
- HMOX1 (heme oxygenase 1)
- RBM8A (RNA binding motif protein 8A)
- IFI6 (interferon alpha inducible protein 6)
- CACYBP (calcyclin binding protein)
- CTSV (cathepsin V)
- ACAT2 (acetyl-CoA acetyltransferase 2)
- CDKN1A (cyclin dependent kinase inhibitor 1A)
- ISLR (immunoglobulin superfamily containing leucine rich repeat)
- GPNMB (glycoprotein nmb)
- ATF3 (activating transcription factor 3)
- CSRP2 (cysteine and glycine rich protein 2)

Down-regulated or lower (113):
ADAM10, ADAMTS5, ADCY9, ADIRF, ADRB2, AGTR1, AHR, ANPEP, APOLD1, ARHGAP29, ARHGDIB, ASPH, B3GNT2, BASP1, CA12, CAMK2N1, CAVIN2, CCNE2, CCNF, CD24, CD36, CD59, CDC42EP3, CDH2, CDK19,
CHSY1, CLIC4, CRABP2, CYP4B1, DCLK1, DEPDC1, DKK3, DLC1, DNAJA3, DUSP6, EFEMP1, ELK3, ELL2, EPS8, EREG, GOLT1B, HMGA2, IL13RA1, IL1B, IL6ST, ITGA6, KANK1, KIF20A, KLHL9, LAMC1,
LBR, LGALS1, LMO2, LOX, LTF, MALL, MEIS3P1, MELK, METTL9, MKI67, MME, MRTFB, MTERF3, MYC, NAT1, NDC1, NETO2, NFIB, NFKBIA, NNMT, NPY, NQO1, NT5DC2, PBK, PDE4B,
PDGFD, PHLDA1, PLEKHF2, PLK1, PRSS23, PSD3, PTGS2, PTX3, PXDN, PYROXD1, RCAN1, RPS11, S100A8, S100A9, SEC23A, SELENBP1, SELENOT, SMAD3, SPARC, SPOCK1, SPTSSA, SUV39H1, SYT1, TBC1D9, TCIM,
TGFBR2, TGFBR3, TGM2, THBS1, TIMP3, TM4SF1, TNC, TOP2A, UBE2J1, VEZF1, WNT5A, WWTR1, ZBTB18

Gene list: LJP006 HME1 24H-QL-XII-47-10
